TRAPPC11
Homo sapiens, CM4AI KOLF21J CRISPRi Gene Perturbation Atlas, Harmonizome

Up-regulated genes (209):
A4GALT ABCC2 ABCD3 ABTB1 ACRBP ADAMTS9 ADAT3 ADORA1 AMN ANKRD61 ANKRD65 AP4B1 ARL5C ARMC12 ARRDC2 ASAH1 ATP8B4 BCL2A1 BCO1 BCOR BRF1 BTBD6 BTNL8 C10orf105 C17orf100
C17orf114 C19orf84 C1orf162 C1QTNF3 C8orf33 C8orf48 CA9 CACNA1G CACNA1I CAGE1 CAMK2A CARMIL2 CCDC92 CD101 CD70 CD80 CD82 CDH10 CDHR4 CDK20 CDKN1B CDX4 CFAP52 CISH CLIC4
CLSTN2 CNTN3 COL7A1 COX6B1 CSMD3 CYP26C1 DLEC1 DNAH8 DNAI2 DPH2 EBI3 ENPP6 EOLA2 EPB41L4B EPHA8 EPN3 FCF1 FIBIN FLT4 FXYD3 GCKR GCNT3 GDAP2 GDPD3 GJD2
GLRA1 GPRC5B GREP1 GSG1L H2BC12 HAPLN2 HDAC2 HEY1 HIC1 HRH1 HYAL1 IFIT1B IFT70A IGF1 ILDR1 INSL6 INSM1 IQCC IRX3 ITGA11 ITGB7 JOSD2 KCNA7 KCNJ10 KCNK2
KIAA1755 KIF12 KIN KLRD1 KLRF1 LUZP4 LYPD1 MAGIX MAP1S MCOLN3 MRPL44 MTRR MYT1L NAT1 NBPF10 NKPD1 NOTCH2NLB NPIPA9 NRSN1 NTF4 OR52A1 OR52N2 OSBPL7 OTULINL PATL2
PCSK1 PDGFRL PIK3IP1 PKHD1L1 PLPP7 PLXNA2 PNMT POLR3F POPDC2 PPP1R36 PRIMPOL PROSER3 PRSS3 PRSS54 PSD4 PTBP1 RAG1 RHOXF2 RNF39 S100Z S1PR3 SBSN SCGB2B2 SCLT1 SCRG1
SCUBE3 SDR42E2 SERPINE3 SERPINI2 SERTM1 SFXN3 SH3TC2 SLC22A31 SLC7A11 SLX1A SMIM17 SMIM41 SPHKAP SPOCD1 SYT3 TAOK2 TBC1D26 TBC1D3B TDRD12 TEPSIN TFEB THAP3 THBD THSD8 TIGD2
TMEM121B TMEM132A TMEM132D TMEM151B TMEM175 TMEM35A TMEM45B TMEM52B TMSB15C TNNC1 TRIM58 TRPC6 TSPAN1 TULP1 TWIST1 TXLNB UCP3 USF1 USP35 VIPR2 WDR93 WRAP53 YY2 ZBTB16 ZDHHC11B
ZEB1 ZNF184 ZNF211 ZNF324 ZNF34 ZNF546 ZNF689 ZNG1F ZPLD1
